Set: PRSS16
Species: Homo sapiens
Database: Harmonizome dataset CM4AI KOLF21J CRISPRi Gene Perturbation Atlas
Set type: gene perturbation
Association: gene-gene perturbation associations by differential expression of gene A following perturbation of gene B
Measurement: gene expression by RNA-seq

Increased expression (248):
IZUMO4, IZUMO3, TMEM176B, UGT1A8, PCDHB1, LYST, SOX10, IL5RA, GSTM5, GSTM2, UCP3, AIFM3, LIPH, PI15, CD300E, HBA2, P2RY2, PDILT, GJA3, ELF4, ENPP3, ABCC9, PDE6C, SLC5A8, CHRNG,
PTH2, ADH1A, SETSIP, FAM216B, ATOH1, MPL, MYO1A, MYL5, ABCA4, SLC22A7, SNAI2, ZNF485, FXYD3, LRRC63, FOXJ1, MYOM3, CYP1B1, ABCG4, KCNIP3, PARP10, SLC28A2, KHDC3L, RLN1, SPDYE11, NUDT18,
LRRIQ4, ALDH1A1, ITK, CATSPERQ, GMCL2, ELFN2, OTOA, UCMA, ROPN1L, ST6GALNAC2, CXCL13, PDF, GIPR, MYZAP, WDR64, EPOP, MYOCOS, LOC114841035, CIMIP7, EXOC1L, SPAAR, H3-7, TMEM272, MAJIN, FNDC11,
CCDC187, CCN4, GK3, TTR, WNT16, S100G, CCR4, SLAMF1, SLAMF7, SLC45A2, LRTM3, ZNF575, SCRT2, ACP5, ZIC4, TMEM236, GTSF1, MTMR11, XKR3, REP15, CLEC6A, LRRN4CL, HNF1B, LTK, DLK2,
NPIPB7, PLEK2, VCX3B, ALG10B, OR7C1, FCGR3A, MRLN, PAGE4, MAMLD1, PCDHGA3, LMOD2, CCL17, VWA3A, P2RX3, C8orf89, KLK14, SLCO2B1, SLC52A1, WFDC9, WFDC1, CNTF, RAB40A, OR56A4, HSD17B13, ADGRA1,
RSPH10B2, BTNL2, CRYBB2, CAMK2A, INHA, TAPBPL, GDPD3, GSTA1, KLHL10, OSR1, ESPNL, LRRN4, PLA2G5, DRC7, TEX26, TRIML1, FCER1G, GOLGA8H, PHGR1, C1orf105, LGALS14, CDH17, CTSF, ATP10B, PSG9,
RGS8, TMPPE, MYH7B, RIBC2, ANAPC2, NYX, CFI, AKR1B15, TMEM132D, PSORS1C1, MMP12, FAIM2, SPDYE2B, ZPLD1, PAQR6, TEX38, PIK3C2G, CHRM1, THEM6, BIN2, TSKS, IL12B, FNIP1, GPRC5D, MBOAT4,
CASS4, ANGPTL7, KRT17, ANKRD30A, GHRH, IL17B, TMEM88, HNRNPH2, TRPM5, SCGB1A1, LPO, CYBB, PPIF, ARL6, STEAP1B, TLCD1, NBPF14, ZNF221, PIWIL4, BMI1, ZNF438, PRDX2, CHRNA5, SYK, OSBPL7,
FERMT3, GNG4, NCKAP5, SOSTDC1, MED6, FMNL2, ALMS1, SNED1, LGALS8, TENT5C, ADGRD2, ZBTB45, DIP2C, ABT1, MAP1S, NOS1AP, SEMA3F, ZNF256, KCTD8, C7orf25, BMPR2, PITHD1, FIBCD1, FBXO11, GCFC2,
ZNF768, H2AC21, ACADL, ITGB4, RBPJL, FBLN5, CDHR1, LGR5, ABI3BP, CYTL1, NFATC3, ZNF552, POLR2I, CSTPP1, ANAPC15, FTSJ1, MPZ, ARG1, CPLX2, OSBPL11, TTLL12, SIRT6, OTULINL

Decreased expression (96):
PSD2, IQCJ, HORMAD2, MBLAC1, STAB1, TMEM102, MATN4, PGAM2, KIRREL2, CD177, FCGBP, BRINP2, DPYSL4, DPPA3, MGARP, ARSA, ZNF233, NME8, C19orf84, DUSP10, ANGPT4, AQP5, ZNF2, RIPOR1, DUSP2,
EPHA5, ZC3H12A, LRRC17, SPATA45, RASGRP4, HRC, TNFRSF1B, TMEM204, NR2C2AP, ZNF471, ACOT6, MAB21L2, ANKFN1, VWA1, RBBP5, TFR2, CBR4, FXN, TRIM38, NRN1L, LZTR1, SIPA1L2, CCDC137, PPIL3, HEATR5B,
IRF9, CLN3, SPC25, VGF, PEX11B, NCDN, PCBP1, KRIT1, MTHFD1L, PCF11, MATN1, CD53, TMEM54, ETV6, QRSL1, AURKB, PTP4A2, IRX2, MACROH2A2, FGF1, FOXI3, BBS12, BTN3A2, KCNJ12, PARP8,
DCTD, CYP19A1, MTHFSD, MYO1B, CENPK, ARL4C, RAB3B, SKP2, OSBPL5, TMTC2, ZNF319, ZNF497, RIPK4, NDNF, FZD9, GPRIN2, EFNA1, MMP23B, TUB, P2RY14, ALG1L2
